Organism: Homo sapiens
Source: Enrichr library LINCS L1000 Chem Pert
Set type: genes differentially expressed after treatment with a drug or compound
Resource: https://clue.io/

Up-regulated or higher (61):
AMT, CLTA, AMZ2, NR0B1, CLPX, ZNF787, CAPN9, EI24, CFAP45, CFH, ZNHIT3, CLCN7, HEMK1, ALDOA, RPL39L, DSG2, GMNN, NAXD, TAF1A, PMAIP1, ZNF783, ARHGAP28, CRK, MISP, CHRDL1,
CA4, PNP, CPNE6, EIF1AX, ORC1, CASQ2, APEH, API5, CBFA2T2, RAD50, ABL1, TAPBPL, ZNHIT6, CA12, DNAJC9, ZNF79, CDC27, DHRS12, PGM1, EP400, IDUA, BNC2, CLEC1B, CYP2E1, GNB5,
ACAA2, ZNHIT2, CIZ1, ATN1, SPP1, CDK2, GABRA4, ALDH9A1, CASKIN2, ATP2B1, BATF

Down-regulated or lower (31):
ADAMTS7 AHCYL2 AKR1C3 ALOX5 AP1M2 ASF1A ATP5MJ BRD4 CACNA1I CALM1 CALU CEND1 CHRNA6 CMAS DTNA GATA3 HAVCR1 HHEX HYOU1 ITGB3BP ITIH4 KLHL26 LAG3 NOP14-AS1 NR3C1
PCMT1 PPFIBP2 PPIA PTPN21 PTPRJ SATB1

Gene set: CPC002 HCC515 24H-kn-93-10.0
